Set: AF-10-QK79_0.01uM
Species: Homo sapiens
Database: Harmonizome dataset NIBR DRUG-seq U2OS MoA Box Gene Expression Profiles
Description: Dose=0.01uM, Baclofen, GABA(B) Agonists targeting GABBR1, GABBR2 (Novartis, 2284)
Link: https://pubchem.ncbi.nlm.nih.gov/compound/2284
Set type: drug perturbation
Association: gene-drug perturbation associations by differential expression of gene following drug perturbation
Measurement: gene expression by RNA-seq

Increased expression (16):
RPL32, SNRPD2, TIMM8B, PPDPF, MYL2, SF3B6, CKLF, TNNT1, HSPA2, YWHAZ, CKLF-CMTM1, KRT18, GNA11, BCAR1, EIF5AL1, HHATL

Decreased expression (143):
SMC4, JPT1, GNPTG, ECHDC1, RAN, SP100, PPOX, STARD7, CDC23, COPG1, STOML2, TMEM243, RPS4X, GLI3, DUT, RAB5IF, ATP5F1B, PTPMT1, IFT52, ENC1, SETMAR, KHDRBS1, MFN1, AGPS, PHIP,
SVBP, PAGE2, SYAP1, TYMS, TOR3A, RABGGTB, SEPTIN7, ASAP1, DTNBP1, B4GALNT1, RNF115, RAB14, RAB4B, APOLD1, BTBD10, CHCHD2, UTP4, ECI2, RPS6, EIF2B2, ARPC5, MIA3, SERBP1, SLC39A11, EIF4G2,
LRP6, GGA2, TRAPPC10, PDCL, STMN1, C1GALT1, CDS2, SSBP2, SP8, TM9SF4, LSM2, ZFYVE21, DNAAF2, POLE3, SND1, POLE4, GPX1, TP53INP2, TMEM14B, LYRM4, RAB10, CCNDBP1, TMEM106C, RPL21, SEC24C,
HNRNPM, PLAC8, ZDHHC7, WDHD1, KIAA1191, SLC2A1, ERI1, VAMP7, NOTCH2NLC, CLEC16A, EI24, UBQLN1, FERMT2, IWS1, SRSF3, MRPL20, ELOA, CTBP1, ARMC10, PXMP2, EIF3E, UBP1, INPP4A, MPHOSPH6, CTDSP2,
CNBD2, OGA, IQGAP1, DHRS2, ATP6V1D, PTTG1, LPP, TMEM219, NPC2, CEP57, INTS10, LAGE3, PCLAF, CCAR1, SGPL1, DCTPP1, STRADA, RPS3A, LGMN, PRIM2, ANAPC11, TSPAN5, RHOA, ELP5, RTCA,
WRNIP1, RPL6, NOP10, SF1, ROCK2, TMEM138, LITAF, BNIP3L, PPP4R1, RPL5, GGPS1, LYPD3, MRPS11, EIF4A2, NME1-NME2, TRIM73, KANK2, TNIK
